Set: CRCGN013_HEPG2_24H:I06
Species: Homo sapiens
Database: Harmonizome dataset Carcinogenome Chemical Perturbation Carcinogenicity Signatures
Description: aroclor 1260 1.2 um perturbation at 24 h in HEPG2 (Carcinogenome)
Set type: small molecule perturbation
Association: gene-small molecule perturbation associations by differential expression of gene following small molecule perturbation
Measurement: gene expression by L1000 assay

Increased expression (85):
PEX11A, NUDT9, STK10, RPP38, SUV39H1, AMDHD2, HERC6, PPP1R13B, CARMIL1, E2F2, STIMATE, SYNE2, GNAI1, AGL, HDGFL3, LOC122526780, HLA-DRA, STXBP2, ANO1, CIAO3, CHMP6, ABCC5, TBXA2R, INTS3, NSDHL,
FZD7, ST3GAL5, CLDN14, HOXD13, MCUR1, GINS3, PLAC1, LINS1, HERC5, PHKG2, SOX1, TTC23, SSTR5, SLC52A1, SLC18A3, AUNIP, VAMP5, CYP46A1, MICALL1, TIMM17B, PRICKLE3, PRPF18, MMP15, MYOM1, PSPN,
GDE1, MTNAP1, SOCS2, RPP40, NPTXR, SRRD, RBM42, HSFX2, P2RX3, PARPBP, UBFD1, ADRA1D, NOSIP, GZMH, FAAP24, NPPB, ATP4A, ATP6AP2, PAX3, CCL5, OASL, ZFYVE21, OAS3, PSMA5, RBP3,
GRIA4, CACNA1S, MCM3, PAX9, HAMP, HOXD12, ERCC6L, TREH, GPKOW, NTNG2

Decreased expression (31):
- CDC20 (cell division cycle 20)
- PCNA (proliferating cell nuclear antigen)
- RPN1 (ribophorin I)
- ST6GALNAC2 (ST6 N-acetylgalactosaminide alpha-2,6-sialyltransferase 2)
- OXA1L (OXA1L mitochondrial inner membrane insertase)
- CHMP4B (charged multivesicular body protein 4B)
- ZNF586 (zinc finger protein 586)
- RHEB (Ras homolog, mTORC1 binding)
- VAT1 (vesicle amine transport 1)
- MAP7 (microtubule associated protein 7)
- PPP2R5E (protein phosphatase 2 regulatory subunit B'epsilon)
- CASP7 (caspase 7)
- RRP12 (ribosomal RNA processing 12 homolog)
- SLC35A1 (solute carrier family 35 member A1)
- CFAP298 (cilia and flagella associated protein 298)
- CCNB2 (cyclin B2)
- DNAJB6 (DnaJ heat shock protein family (Hsp40) member B6)
- ZIM3 (zinc finger imprinted 3)
- PLEKHJ1 (pleckstrin homology domain containing J1)
- ABL1 (ABL proto-oncogene 1, non-receptor tyrosine kinase)
- NRIP1 (nuclear receptor interacting protein 1)
- VDAC1 (voltage dependent anion channel 1)
- SLC3A2 (solute carrier family 3 member 2)
- MAP4K4 (mitogen-activated protein kinase kinase kinase kinase 4)
- CD1B (CD1b molecule)
- IST1 (IST1 factor associated with ESCRT-III)
- GNAS (GNAS complex locus)
- PLCD1 (phospholipase C delta 1)
- RGCC (regulator of cell cycle)
- IFNGR1 (interferon gamma receptor 1)
- SAFB (scaffold attachment factor B)
